Organism: Mus musculus (genes given as human orthologs)
Source: Harmonizome dataset GEO Signatures of Differentially Expressed Genes for Gene Perturbations
Set type: gene perturbation
Association: gene-gene associations by differential expression of gene A following perturbation of gene B
Measurement: gene expression by microarray

Increased expression (232):
ABCC8, ABHD10, ABHD16B, ABI3, ADAT2, ADGRF5, ADRB1, AIFM1, AMH, AMY2A, ANGPTL3, ANXA5, ARC, ARHGAP29, ARHGAP5, ARHGEF10, ARRDC4, ARSK, ATP6AP1, B9D1, BTG2, C1QTNF7, C3, CALHM2, CAP1,
CARTPT, CBX8, CCNA2, CCNB1IP1, CDC42EP1, CDHR1, CDIP1, CDYL, CHI3L1, CITED2, CLASP2, CLIP2, CNNM1, COL4A4, COMT, CORO6, COX18, CPNE9, CRIP1, CRTC3, CRYBB1, CSTA, CTSD, CUTA, CXCL13,
CYP2C9, DDI2, DDX31, DDX4, DNAJC9, DOLK, DUSP1, EIF2D, ELAVL2, ELOVL5, EML1, ENPEP, ERCC3, ESYT2, EXD1, EZH1, FAM20B, FAM221A, FBXO32, FBXO4, FBXO6, FHIT, FILIP1, FN3KRP, FOS,
FPGT, FRG1, G3BP2, GFAP, GNB1, GOLGA7B, GRID1, GYS2, HDDC3, HDHD5, HEATR3, HJV, HMX3, HOXB4, HS3ST1, ID1, IER2, IMPA2, ITGB1BP1, JUNB, KCNAB3, KCNB1, KCNIP3, KIF5C, KLF2,
KLF4, KLHL35, KLK6, LAMC1, LIMA1, LYPLAL1, MADD, MAMDC2, MAPKAP1, ME1, MMAB, MNS1, MPI, MRC1, MRPL11, MTUS1, MVP, MYH1, MYRIP, NCAN, NDST3, NEFL, NKD2, NKX2-2, NLRC3,
NOC4L, NOL3, NOTCH4, NPAS1, NPAS4, NT5DC3, NUDT18, OVGP1, PADI2, PAM, PCDHB11, PELP1, PEX7, PFN1, PGAP6, PIK3CB, PIK3R4, PKHD1, PLA2G4E, PLEKHG3, PLS1, PNCK, PPM1A, PRCC, PRRX1,
PSMA1, PSMC3IP, PYCR2, RAB14, RAB23, RAF1, RCCD1, REG3G, REPS2, RGS8, RIC8B, RILPL1, RND3, RNF122, RNF31, RORB, RPH3A, RPL8, RPS15, RSPO1, S1PR5, SAMD12, SCN1A, SCN1B, SEPHS1,
SGSM2, SHOC2, SIGLEC8, SLC18B1, SLC1A1, SLC25A31, SLC35A5, SLC7A14, SLC8A3, SLU7, SNCA, SPAG1, SPATC1L, SPDEF, SPHK2, SPP1, SS18L2, SSTR1, ST8SIA5, STAC2, STAT4, STBD1, SUPT16H, SYTL3, TBC1D8B,
TBPL1, TCAIM, TEKT1, THOC3, TIE1, TIFA, TINAGL1, TMEM147, TMEM167A, TMEM184C, TMEM200A, TMEM39B, TMEM62, TMEM87A, TPBG, TPST1, TRIO, UBE2T, UBIAD1, UBXN8, VAMP1, VAMP2, VMA22, VWA5B2, XAF1,
XRN1, ZBTB1, ZFAND2A, ZFPL1, ZHX3, ZNF574, ZP1

Decreased expression (237):
KL, SLC38A10, HPGD, DCTD, EXOSC9, HSF2BP, AMACR, DR1, DUSP12, HERC6, EGFL8, LTC4S, DUS1L, RNF169, STK32C, EML2, PLPPR4, CRLF2, TBL3, SIGLEC9, REC8, F3, RPUSD4, ZMYM5, PRMT5,
MYLK3, CAPSL, ALOX15B, CHL1, GPRC5B, VAT1L, LOC728392, RPS6KA5, ARHGAP42, WNK4, QRFPR, TTR, GP1BA, SPAM1, ZNF519, E2F6, KCNA5, HTR2C, TMEM121, PTCHD1, RSL1D1, CALML4, PURG, PLEKHF1, ALG6,
SPAG17, PRLR, ZDHHC7, TRHR, HAS2, EFHD2, NECAP2, TEX15, MFN1, SYT17, TMEM88, ZNF503, SMOC2, ATF7, ZNF773, TMEM38A, CNGA1, MCCC1, TERF2, VEGFD, KRT18, BBS4, SPARCL1, KCNJ13, NFKBIA,
SHISA6, CLDN2, PYM1, SUB1, COPS7B, ALOX12B, MTMR7, DRC10, LPXN, SMPDL3B, HRH1, PDE6A, ITGAE, ITPKC, CASZ1, ADORA2A, CENPC, DDIT4, MYOC, SGCG, UBQLNL, GRHL1, KPRP, TMEM168, PLA2G5,
SLC37A2, WDFY1, SOD3, APLP2, NCAPG2, NKX2-1, CDH7, WDR55, GBP7, RDH5, ALG1, SLC15A5, LYPD6B, RAB3B, STEAP1, B3GALT6, TMEM72, DHRS7C, USP34, AKAP3, PLK4, TFEC, DMRT2, MORF4L1, ELK3,
CCNE2, RHOH, NUPR1, SLC39A4, TMEM212, AXIN1, AFP, CERCAM, RIOK1, PEX5L, MTF2, GPR160, DISP2, XKR5, SGK1, DOC2B, MPST, GRAMD1B, COP1, PSMA3, NXPH4, MCM6, CLIC6, ZIC1, SYPL1,
TFPI2, GDF5, CDKN1A, TAF10, RCVRN, TCEANC2, CNTN4, S1PR4, PFKFB1, RSPH4A, EFCAB7, UBE2M, TXNIP, HDAC1, HERC1, ZNRF2, SGCD, COPRS, RPRML, SH2B1, SIMC1, CLDN1, ARHGEF19, B2M, GLRA2,
RBM10, SHISA4, AFG2B, FAM13C, CD244, ASPSCR1, GLIPR1, BARX1, KCNE2, SNAPC4, LBP, CHTF8, KLKB1, IER5L, RALGAPA2, SLC2A5, TP53INP1, GRP, TNFAIP6, SLC4A5, WFDC2, AQP1, KCNK2, IL10RA, F5,
TMED2, IL21R, RASD1, SPINT4, MYH7, INSYN2B, FAM81A, RAB5C, SERPINB8, MAX, SAFB, ZMYND10, ANG, SNAPC1, FHAD1, LURAP1, TATDN2, DNAJB4, DNAJB6, LYPD1, ISG20L2, BAALC, EIF3C, PNKP, FOLR1,
ENAH, SGF29, MPEG1, ZNF189, OTX2, DAPK2, SOSTDC1, OTOA, MICU1, DES, LRRC34, ZNF239

Set: APLP2_KO_GDS4414_536_mouse_adult cortex
Study: GDS4414
Link: http://www.ncbi.nlm.nih.gov/geo/query/acc.cgi?acc=GDS4414
